Gene set: DNA Damage Repair: Cell-Cycle Checkpoint Regulation CHDI110
Species: Mus musculus
Database: Enrichr library HDSigDB Mouse 2021
Set type: gene signatures collected for Huntington's disease research
Resource: https://www.hdinhd.org/

Genes (18):
Egfr, Chek1, Gadd45a, Rad1, Atr, Hus1, Atf1, Tdp1, Cdkn1a, Brca1, Rad9a, Mapk8, Abl1, Chek2, Atm, Rad17, Xrcc1, Csnk2a1
